# CPC013 HEPG2 6H-BRD-U82589721-10.0

Organism: Homo sapiens
Source: Enrichr library LINCS L1000 Chem Pert
Set type: genes differentially expressed after treatment with a drug or compound
Resource: https://clue.io/

Up-regulated or higher (47):
ANO1, APOOL, ATXN2L, BAHCC1, CCND2, CDKN1C, CLN8, DCAF11, DHX38, DLGAP1, DPT, DYRK2, FAM234B, GABBR2, GPRASP3, H2AC11, HSPA13, IL15, INVS, ITCH, KCND3, MAPKBP1, MAPRE3, NTRK2, NXT1,
OCM2, OGT, P4HA2, PICALM, PPP2R5A, PROM1, PTMA, RAD50, RNF34, SIGLEC8, SLC25A46, SPICE1, TAF1A, TCP10L3, TGFB2, TGM2, UTP14A, VAMP2, ZNF287, ZNF512B, ZNF821, ZNF83

Down-regulated or lower (46):
- CENPC (centromere protein C)
- SLC29A1 (solute carrier family 29 member 1 (Augustine blood group))
- C3 (complement C3)
- PCDH1 (protocadherin 1)
- CCL5 (C-C motif chemokine ligand 5)
- CARMIL1 (capping protein regulator and myosin 1 linker 1)
- AOX1 (aldehyde oxidase 1)
- SLC22A1 (solute carrier family 22 member 1)
- RFPL2 (ret finger protein like 2)
- HFE (homeostatic iron regulator)
- DKC1 (dyskerin pseudouridine synthase 1)
- DNAJA3 (DnaJ heat shock protein family (Hsp40) member A3)
- AP3S2 (adaptor related protein complex 3 subunit sigma 2)
- EHMT1 (euchromatic histone lysine methyltransferase 1)
- EGFR (epidermal growth factor receptor)
- RNASEH2A (ribonuclease H2 subunit A)
- ATP8B4 (ATPase phospholipid transporting 8B4 (putative))
- ELAVL1 (ELAV like RNA binding protein 1)
- PLSCR2 (phospholipid scramblase 2)
- SLC38A6 (solute carrier family 38 member 6)
- COLGALT2 (collagen beta(1-O)galactosyltransferase 2)
- BBS4 (Bardet-Biedl syndrome 4)
- FGA (fibrinogen alpha chain)
- EML3 (EMAP like 3)
- DAXX (death domain associated protein)
- CDC16 (cell division cycle 16)
- ACAA1 (acetyl-CoA acyltransferase 1)
- BAD (BCL2 associated agonist of cell death)
- CDK1 (cyclin dependent kinase 1)
- MELK (maternal embryonic leucine zipper kinase)
- SRPK3 (SRSF protein kinase 3)
- TMCO1 (transmembrane and coiled-coil domains 1)
- DNAJC1 (DnaJ heat shock protein family (Hsp40) member C1)
- HSPH1 (heat shock protein family H (Hsp110) member 1)
- SLC19A4P (solute carrier family 19 member 4, pseudogene)
- SSTR3 (somatostatin receptor 3)
- PLXNA1 (plexin A1)
- KXD1 (KxDL motif containing 1)
- ADAMTS2 (ADAM metallopeptidase with thrombospondin type 1 motif 2)
- PODXL (podocalyxin like)
- EIF3A (eukaryotic translation initiation factor 3 subunit A)
- TLCD3A (TLC domain containing 3A)
- RFC2 (replication factor C subunit 2)
- SLC30A10 (solute carrier family 30 member 10)
- CADM4 (cell adhesion molecule 4)
- CCDC144A (coiled-coil domain containing 144A)
